# neomycin-5867

Organism: Homo sapiens
Source: Harmonizome dataset CMAP Signatures of Differentially Expressed Genes for Small Molecules
Set type: small molecule perturbation
Association: gene-small molecule associations by differential expression of gene following small molecule perturbation
Measurement: gene expression by microarray

Increased expression (100):
MZF1 GABBR2 PEX5 MPPE1 HLA-DOA SLC5A2 BMP8A COBL MAP2K7 PLD2 KRT34 VPS26C FABP3 STS SCN10A ESR1 CEP162 ACAA2 ABCA7 RANBP1 TFCP2L1 CRYBG2 HAUS5 ACSM3 CLCN7
SELENOP AZGP1 NF2 TBC1D30 AFDN MAPK8IP2 RPP25 AOC3 TP53I11 LPL PER2 LMF1 LIMD1 GFER SHOX2 PTGER3 DDX4 RAB26 GPR85 OLFML2B GLS2 RBM34 KLHL25 SPTBN1 DDIT3
ASAP3 SHMT1 LMF2 LMO4 GADD45G MOBP KHK LRRC1 DIS3 ZFAND5 GRK3 FLT3LG TTLL4 COPE UPK1B GAL PDCD2 NRXN3 SEMA5A CHRNG MYCN SPINK2 UTRN CCDC85C SAMD9
ARHGDIA MDM2 FOXG1 RBM48 TRAPPC9 IGHMBP2 FLT4 MIP ELSPBP1 OPA3 CCNO ATXN8OS CALCR MST1 IL37 FXYD2 H4C4 BMP7 SLC12A5 PTK7 PIAS4 CTSF CEP68 BMP5 TK2

Decreased expression (99):
ACADSB, ACTR3B, AMT, APOL6, ASAP1-IT1, ATP10D, AXIN1, C1orf159, CAPN15, CCDC6, CCNA1, CDH7, CEP85, CIDEB, CLCN5, CLDN14, CNTNAP3B, CRYL1, CXCL3, DCBLD2, EDC3, EMSY, ERCC3, EXOC5, FAAP24,
FAM222B, FAM53B, FBRS, GATC, GLT8D2, GNG4, GUF1, H1-4, HIVEP3, HOXC10, IL11RA, IL15RA, IQCE, IRAK4, KMT5A, KPTN, LINS1, LPAR3, LRRC15, LYPD3, MAPK3, MCTP2, METTL25B, MGAT4A, MPP1,
MRPL41, NDE1, NFS1, NPM3, NT5DC3, NXPH4, P3H2, PAK6, PECR, PEX26, PHKG2, PIM2, PLCB3, POLR3D, PPM1H, PRR14L, PRSS22, RAB3A, RNF121, RNF122, RNF126P1, RNF19A, RNF31, RPL10L, SCAMP5,
SCGB2A2, SCRN3, SEMA3A, SLC22A4, SMG1, SNTA1, SUPT3H, SUZ12P1, TMEM209, TMEM242, TMSB15A, TNKS2, TOMM22, TRAIP, TRPM2, TSEN34, TXLNG, VPS11, WARS2, ZNF253, ZNF324, ZNF43, ZNF665, ZNF747
